Organism: Homo sapiens
Source: Harmonizome dataset NIBR DRUG-seq U2OS MoA Box Gene Expression Profiles
Set type: drug perturbation
Association: gene-drug perturbation associations by differential expression of gene following drug perturbation
Measurement: gene expression by RNA-seq

Increased expression (1):
- RPS16 (ribosomal protein S16)

Gene set: OB-83-EA66_0.1uM
Dose=0.1uM, (S)-2-[((S)-3-Acetyl-thiazolidine-4-carbonyl)-amino]-3-[4-(2,6-dichloro-benzyloxy)-phenyl]-propionic acid, Cell Adhesion Inhibitors;Integrin alpha4beta1 (VLA-4) Antagonists targeting ITGB1 (Novartis, 9870468)
Link: https://pubchem.ncbi.nlm.nih.gov/compound/9870468
